# Riluzole hydrochloride_Hs 766T

Organism: Homo sapiens
Source: Harmonizome dataset Tahoe Therapeutics Tahoe 100M Perturbation Atlas
Set type: drug perturbation
Association: gene-drug perturbation associations by differential expression of gene following drug perturbation
Measurement: gene expression by RNA-seq

Riluzole hydrochloride perturbation in Hs 766T cell line (Tahoe Therapeutics)

Increased expression (100):
- B2M (beta-2-microglobulin)
- PODXL (podocalyxin like)
- MYH9 (myosin heavy chain 9)
- PLEC (plectin)
- MT2A (metallothionein 2A)
- HLA-B (major histocompatibility complex, class I, B)
- PALM2AKAP2 (PALM2 and AKAP2 fusion)
- LOC112694756 (uncharaterized LOC112694756)
- MSN (moesin)
- TMSB4X (thymosin beta 4 X-linked)
- ITGA3 (integrin subunit alpha 3)
- LDHA (lactate dehydrogenase A)
- IFITM3 (interferon induced transmembrane protein 3)
- BCAR3 (BCAR3 adaptor protein, NSP family member)
- LAMC2 (laminin subunit gamma 2)
- TGM2 (transglutaminase 2)
- SRRM2 (serine/arginine repetitive matrix 2)
- HLA-A (major histocompatibility complex, class I, A)
- MAP4K4 (mitogen-activated protein kinase kinase kinase kinase 4)
- CPNE1 (copine 1)
- KCNK1 (potassium two pore domain channel subfamily K member 1)
- NCOR2 (nuclear receptor corepressor 2)
- TMSB10 (thymosin beta 10)
- PLS3 (plastin 3)
- TNIP1 (TNFAIP3 interacting protein 1)
- RPL37 (ribosomal protein L37)
- IFI6 (interferon alpha inducible protein 6)
- CEMIP (cell migration inducing hyaluronidase 1)
- NONO (non-POU domain containing octamer binding)
- HLA-C (major histocompatibility complex, class I, C)
- NUMA1 (nuclear mitotic apparatus protein 1)
- LMO7 (LIM domain 7)
- ENO1 (enolase 1)
- AOPEP (aminopeptidase O (putative))
- APLP2 (amyloid beta precursor like protein 2)
- BCL2L1 (BCL2 like 1)
- CD59 (CD59 molecule (CD59 blood group))
- FTH1 (ferritin heavy chain 1)
- FTL (ferritin light chain)
- TPM3 (tropomyosin 3)
- ITGB4 (integrin subunit beta 4)
- RPL35A (ribosomal protein L35a)
- IFIT3 (interferon induced protein with tetratricopeptide repeats 3)
- AMOTL1 (angiomotin like 1)
- SLC2A1 (solute carrier family 2 member 1)
- HNRNPA2B1 (heterogeneous nuclear ribonucleoprotein A2/B1)
- EEF2 (eukaryotic translation elongation factor 2)
- HNRNPA1 (heterogeneous nuclear ribonucleoprotein A1)
- ARGLU1 (arginine and glutamate rich 1)
- ACTN1 (actinin alpha 1)
- IFITM1 (interferon induced transmembrane protein 1)
- YBX3 (Y-box binding protein 3)
- MPRIP (myosin phosphatase Rho interacting protein)
- HSD17B2 (hydroxysteroid 17-beta dehydrogenase 2)
- TXNIP (thioredoxin interacting protein)
- RPL3 (ribosomal protein L3)
- PCDH1 (protocadherin 1)
- SH3PXD2A (SH3 and PX domains 2A)
- GUK1 (guanylate kinase 1)
- CEP250 (centrosomal protein 250)
- IFI44L (interferon induced protein 44 like)
- MACF1 (microtubule actin crosslinking factor 1)
- BLCAP (BLCAP apoptosis inducing factor)
- AHNAK2 (AHNAK nucleoprotein 2)
- PRSS23 (serine protease 23)
- IFI27 (interferon alpha inducible protein 27)
- HLA-E (major histocompatibility complex, class I, E)
- CD9 (CD9 molecule)
- WARS1 (tryptophanyl-tRNA synthetase 1)
- PLAT (plasminogen activator, tissue type)
- BHLHE40 (basic helix-loop-helix family member e40)
- TINAGL1 (tubulointerstitial nephritis antigen like 1)
- HIVEP2 (HIVEP zinc finger 2)
- PRELID3B (PRELI domain containing 3B)
- PRRC2C (proline rich coiled-coil 2C)
- JAG1 (jagged canonical Notch ligand 1)
- MT1X (metallothionein 1X)
- RPS19 (ribosomal protein S19)
- IFIT2 (interferon induced protein with tetratricopeptide repeats 2)
- MT1E (metallothionein 1E)
- CALR (calreticulin)
- FOSL1 (FOS like 1, AP-1 transcription factor subunit)
- SFTPA2 (surfactant protein A2)
- S100A9 (S100 calcium binding protein A9)
- ZC3HAV1 (zinc finger CCCH-type containing, antiviral 1)
- ANGPTL4 (angiopoietin like 4)
- MYOF (myoferlin)
- APP (amyloid beta precursor protein)
- FRMD6 (FERM domain containing 6)
- SET (SET nuclear proto-oncogene)
- ZNF185 (zinc finger protein 185 with LIM domain)
- LAMA5 (laminin subunit alpha 5)
- RPL31 (ribosomal protein L31)
- SLK (STE20 like kinase)
- NIBAN2 (niban apoptosis regulator 2)
- EFHD2 (EF-hand domain family member D2)
- RAPGEF1 (Rap guanine nucleotide exchange factor 1)
- LRRC8A (leucine rich repeat containing 8 VRAC subunit A)
- PDE4D (phosphodiesterase 4D)
- GNPDA1 (glucosamine-6-phosphate deaminase 1)

Decreased expression (100):
GAPDH, MTSS1, TRIO, IL1RAPL1, MEF2A, SCD, NAMPT, HSPA5, ADAMTS16, DPYD, CD55, RBM39, KIAA1217, NRIP1, SEC31A, TIMP3, ARL6IP1, SULF1, EMP1, GOLGA4, WASF2, ALCAM, HERC4, ITCH, DLG1,
FNIP1, S100A10, AP3B1, RAI14, ARID4B, GNAS, INTS6, SBF2, CANX, SQLE, PALLD, CTNNA1, SQSTM1, ANKRD33B, ERO1A, COG5, ANXA2, POLR2A, FSCN1, PTPN13, PIBF1, LDLR, DDX60L, HSPD1, PDGFB,
ABI3BP, SCFD1, SUCO, ERC2, HYCC2, ITGA2, FUT8, EPB41L1, HM13, CSDE1, PIK3C2A, STC1, BZW1, ERAP2, COPB1, GLG1, NAP1L1, LMAN1, ANLN, ANKHD1, PAN3, IBTK, ZFR, GARS1, SRP54,
DIS3, STAU1, KMT2E, TMEM263, DSTN, TAF1D, RIN2, AHNAK, OGA, MTDH, TMEM123, MINDY2, TKT, UFM1, GLS2, YME1L1, HMGA2, PRKRIP1, WSB1, RBPJ, BZW2, CD99, RAB1A, TRPC4AP, FNDC3A
